Organism: Homo sapiens
Source: Enrichr library LINCS L1000 Chem Pert
Set type: genes differentially expressed after treatment with a drug or compound
Resource: https://clue.io/

Up-regulated or higher (16):
NRXN2, ZBTB38, CCKBR, ATN1, BIK, CYP4F11, CLDN11, HAVCR1, GNAS, ATP2A3, DTNA, GPR176, CCDC144A, EIF4E2, GTSE1, FKBP4

Down-regulated or lower (14):
BEX4, CDC45, COG7, COL4A3, EFCAB11, EPAS1, GAPDH, HFE, IDS, ITGB5, MYC, TRIB1, ZSCAN18, ZSCAN2

Set: CPC008 HT29 6H-ncgc00182607-01-10.0
